Organism: Homo sapiens
Source: Enrichr library LINCS L1000 Chem Pert
Set type: genes differentially expressed after treatment with a drug or compound
Resource: https://clue.io/

Up-regulated or higher (96):
MATN2, MMP7, CBLB, PRUNE2, KTN1, SLC35E2B, MXRA5, HLA-E, BEX1, OGN, NUPR1, NFIL3, GOLGA8B, SPON2, RSRP1, RHOQ, PDLIM1, DNAJB2, GUSBP3, PIR, ANXA4, AHNAK2, C1RL, SSPN, ANGPT1,
OSBPL9, ISG15, ERBB2, PNRC1, NOTCH1, RBKS, ALDH6A1, SEZ6L2, SOX4, CBS, WIPI1, IFI6, ZMAT3, ADGRG2, PTN, HOOK2, HPGD, SELENOP, CX3CR1, NEAT1, H2BC5, FGG, VAMP1, ID2, SLC7A11,
CRYAB, ALDH3A2, NRCAM, SOX2, FOXO4, SH3BGRL, EFNA1, DGLUCY, SPG11, PCK2, MXI1, ASNS, MTSS1, SCRG1, YPEL5, EFS, GULP1, TPP1, SPP1, SULT1A1, SIDT2, SCGB1D2, GSDMB, KRT15, PDGFD,
ST6GALNAC2, C11orf71, ABLIM1, TTC3, ATF3, ASS1, HMOX1, PLEKHM1, RPL31, OSBPL1A, ORAI3, MEF2C, GPNMB, GOLGA8H, ZNF277, NPR3, PCP4, NEFH, HCFC1R1, H2AC6, IDH1

Down-regulated or lower (174):
ACOT7, AKAP12, ALDH1A3, AMD1, ANP32E, ANXA3, ARHGDIB, ASF1B, ASPM, ATAD2, AURKA, AURKB, BIRC5, BRCA1, BUB1, BUB3, CBFB, CCN1, CCNA2, CD24, CDC20, CDC25A, CDC42, CDC45, CDC6,
CDCA3, CDK1, CDK2, CEMIP2, CENPA, CENPE, CENPF, CENPN, CENPU, CEP55, CIT, CKS1B, COL4A2, CSGALNACT1, CXCL1, CXCL8, DKK1, DLC1, DLGAP5, DTL, DUSP4, DUSP6, ECT2, EFHD2, EIF4E,
ENC1, EPHA2, ETV1, ETV4, EXO1, EXOSC9, FABP5, FEN1, FGF13, FN1, FOSL1, FOXM1, GAL, GEM, GINS1, GINS2, GPRC5A, GTSE1, H2AX, HBEGF, HJURP, HMGA2, HMGB2, HSP90AA1, HSPH1,
IER3, IGFBP3, IL13RA2, IL7R, ITGB5, JMJD6, KCTD12, KIF11, KIF18B, KIF20A, KRT18, LIF, LMNB1, LMNB2, LTF, MAD2L1, MAFF, MCM10, MCM3, MCM4, MCM5, MCM6, MCM7, MELK, MICB,
MKI67, MMP1, MMP9, MYBL2, NCAPG, NCAPH, NEIL3, NEK2, NET1, NOP56, NT5E, NUSAP1, PARP2, PBK, PCLAF, PCNA, PFKP, PHLDA1, PHLDA2, PLAT, PLAUR, PNP, PRC1, RACGAP1, RAD51,
RFC2, RFC3, RFC5, RGS4, RRM2, S100A9, SFRP1, SHCBP1, SLC16A3, SLC20A1, SNRPB, SNRPG, SPARC, SPC25, SPRY2, SPRY4, SRSF2, SRSF3, SRSF7, STC1, STK17A, STMN1, STX1A, SUV39H1, TACC3,
TCL1A, TGFA, TGFBR2, THBS1, TK1, TLR4, TM4SF1, TMPO, TMX4, TNC, TOP2A, TPX2, TRBC1, TRIP13, TUBB6, TUBG1, TYMS, UBE2C, UBE2S, UGCG, VRK1, WWTR1, YKT6, ZWINT

Set: LJP005 A375 24H-vemurafenib-10
